Set: Genes Up-Regulated In Expression In Hippocampus Of 20 Wk N171-82Q HD Mice GSE44306
Species: Homo sapiens
Database: Enrichr library HDSigDB Human 2021
Study: GSE44306
Set type: gene signatures collected for Huntington's disease research
Resource: https://www.hdinhd.org/

Genes (100):
AATF, AK7, ALMS1, ANGPT1, ANLN, ATAD2B, BEX4, CACNA1G, CAMK2D, CAMK2N2, CAPN2, CAPSL, CBX4, CDH10, CDH18, CEP78, CGREF1, CIRBP, CKS2, CLDN34, CNTN6, CPXM2, CSPP1, CYP4X1, DDX5,
DMRT2, ECE2, EIF2AK2, ELL2, EMB, ETFBKMT, EYA4, GAB2, GAB4, GALNT1, GALNT13, GBE1, GDI1, GGACT, GNAI2, GNG4, GRB10, GRID2, GTF2A1, KIN, LGALS8, LHFPL5, LIN28B, MARCKS, MAST1,
MEIS1, MID2, MIR181B1, MYBL1, MYO9A, NAGK, NFYA, NOL3, NTS, NTSR1, OLFM2, ONECUT2, OPTN, PABPN1, PCDH11X, PCDH11Y, PCDHB4, PGRMC1, PLAAT1, PRNP, RBM25, RFC4, RGS13, RIOK1, RMDN2,
RUFY3, SCN7A, SCN9A, SCRN1, SEMA3A, SERPINB1, SFMBT2, SKOR1, SNAPIN, SNX4, SP4, SPAG6, STAT6, SUV39H1, TBC1D31, TCERG1, TCP11L1, TMSB10, TTC28, TVP23A, USP48, USP6NL, WDR41, WDR6, ZGRF1
